Organism: Homo sapiens
Source: Harmonizome dataset Tahoe Therapeutics Tahoe 100M Perturbation Atlas
Set type: drug perturbation
Association: gene-drug perturbation associations by differential expression of gene following drug perturbation
Measurement: gene expression by RNA-seq

Increased expression (100):
HSP90AA1, IER3, HILPDA, ANXA1, EEF2, GAPDH, CLIP2, EGFR, IGFBP3, ERO1A, SQSTM1, KRT18, RPLP0, FOS, FTH1, HSPD1, SNX9, NCEH1, GDF15, PTMA, SLC2A1, BIRC3, LMO7, LOC112694756, ANXA2,
P4HA1, SFTPA2, ARHGAP42, IARS1, CLTC, HSP90B1, DDIT4, FOSL1, PRKDC, RNF145, OSBPL10, KPNB1, RBPJ, TIPARP, SGMS2, SPRED2, CYP51A1, SERPINB1, ZFP36L1, LOC102724023, RPS6, LMAN1, EFNB2, RAD23B, ESYT2,
ARF1, BAMBI, ERRFI1, SEMA3B, PABPC1, EEF1A1, MYH14, NFKB1, TXNIP, LAMA4, ABR, RPLP1, TOP2A, NFE2L2, TMEM123, SLC12A2, SORL1, TSC22D2, GARS1, KIF5B, GFPT1, PDLIM5, SEC31A, MXI1, EGR1,
YWHAZ, ALCAM, JMJD1C, GNPDA1, HSPA8, FOSB, LDHA, JARID2, GPBP1, RPS2, USP3, RLIM, UBXN4, FMNL2, LGALS3, SON, REV3L, MYC, EIF4G1, TUBB, SF3B1, TOB2, BRD2, SLC4A7, ITGA2

Decreased expression (100):
RPS27A UBC RPS3 GPRC5A RPS29 RPL37A HSPA5 FRAS1 HNRNPH1 RPS12 RPL23 TMSB10 ARL6IP1 RPS24 SFPQ RPL9 AGAP1 DNAJC5 PCBP2 RPLP2 ENO1 PHF14 MGAT5 NPM1 RBM25
FERMT1 PKM EXOC4 CCSER1 MTAP KDM3A AKAP12 IMMP2L AHNAK ANXA11 RNF43 CTNND1 CD36 RPL26 MYL6 CTNNA1 PNISR TBC1D22A ZCCHC7 ITPRID2 VCL LRBA ACTN4 ASPH EZR
POLR2A RPL36 OGA CUL3 LAMC2 NBAS PPP6R3 KDM4C RPL31 RPL37 RPL28 HNRNPA2B1 SMYD3 CD9 RPS25 RANBP9 CARD16 PLAUR WDR33 ANKRD17 FAF1 NEK7 LAMB3 CPSF6 WSB1
SLC38A2 EXOC6B FRYL SNTB1 NAV2 RPS15A DOCK5 RPS23 BRAF DDX5 SENP5 RPL5 RPL7A SLC1A5 SKAP1 TOP1 RPL38 RABGGTB ZFAND3 DIAPH2 PSMD11 USP6NL VMP1 SRSF11 ANK3

Gene set: Oleic acid_SW48
Oleic acid perturbation in SW48 cell line (Tahoe Therapeutics)
